Gene list: Gsk 24 Hrs Weeks GSE114267 1
Species: Homo sapiens
Database: Enrichr library RNAseq Automatic GEO Signatures Human
Study: GSE114267
Set type: genes differentially expressed between conditions of a GEO RNA-seq study

Up-regulated or higher (250):
ABCA12, ABCC4, ABHD2, ACAD8, ACADVL, ACSL3, ADAM9, ADAMTS1, AHNAK2, AKAP1, ALAS1, ALDH1A3, ALDH3A2, ALDH3B2, ALDOA, AMACR, AMD1, ANGPT2, ARFGEF3, ARHGAP26, ARPC1B, ASPH, ASS1, ATAD2, ATP2B1,
ATP6V0B, ATP8B1, B2M, BCAP29, BCL6, BIRC3, BMPR1B, BTAF1, BTG1, C19orf48P, C1orf116, C1orf21, CA12, CALR, CCL20, CCT3, CCT6A, CDC37, CDKN1A, CENPN, CERS6, CES1, CES3, CHCHD2, CLDN12,
CLDN4, CLIC1, CLTC, COL18A1, COPG1, CTTN, CYB5A, DBI, DDX21, DEGS1, DHCR24, DIO3, DNAJA1, ECI2, EGFR, EI24, EIF3I, ELF3, ELL2, ELOVL1, ENDOD1, ENO1, ERRFI1, FASN, FAT1,
FCGBP, FDFT1, FEN1, FEZ1, FGFRL1, FKBP1A, FKBP5, FN1, FRK, GALNT10, GALNT7, GCLM, GDF15, GLO1, GLYATL1, GOLGA2P7, GRHL2, GSR, GUCY1A1, H2AZ1, HLA-A, HLA-B, HLA-C, HSP90AB1, HSP90B1,
HSPA8, HSPD1, HSPE1, HYOU1, ICOSLG, IFI6, IFNGR1, IL32, IRAK2, ITGAV, ITPRID2, JPT1, KCNS3, KLK2, KLK3, KPNA2, KRT18, KRT8, LAD1, LAMC1, LCN2, LCP1, LGALS3BP, LHFPL2, LIFR,
LIMCH1, LMAN1, LPAR3, LPIN1, LRIG1, LRRC59, MALL, MALT1, MAP1B, MBOAT2, MMP7, MNMIP1, MORF4L2, MPC2, MPHOSPH9, MPZL1, MSN, MT-CO3, MTRNR2L1, MTRNR2L10, MTRNR2L12, MTRNR2L4, MTRNR2L6, MYH9, MYO1B,
NCAPD3, NDRG1, NDUFV2, NFKB1, NFKB2, NFKBIA, NKX3-1, NOS3, NUDT8, ODC1, ODR4, P4HB, PDHX, PDIA4, PDLIM5, PERP, PFN1, PGAM1, PIGR, PLCG2, PLK2, PLLP, PLPP1, PMEPA1, PPIB,
PRDX1, PRUNE2, PSMA6, PSMD8, PSME2, PTPRM, PYGB, RAB3B, RHOU, RNF19A, RPL26, RPN1, SAR1B, SAT1, SDC1, SDC4, SDCBP2, SEC11C, SEMA3C, SERINC2, SHC1, SHROOM3, SIPA1L2, SLC12A2, SLC25A25,
SLC41A1, SLC43A1, SLC44A4, SLC45A3, SMS, SOD2, SORD, SORD2P, SPDEF, SPECC1L, SQOR, SQSTM1, SRD5A3, SRXN1, ST3GAL1, STIP1, STK39, STT3A, SYTL2, TBL1XR1, TCP1, TFPI, TFRC, THBS1, TMBIM1,
TMEM165, TMEM45B, TMEM97, TMPRSS2, TNFRSF21, TNFSF15, TNIP1, TPD52, TPR, TRIM44, TUBA1B, TUBA1C, TUBA4A, TUBG1, TXNRD1, TYMP, UAP1, UBB, USP54, VDAC1, VMP1, ZBTB10, ZC3H12A, ZC3H12C, ZNFX1

Down-regulated or lower (250):
PHF12 BRD4 SESN3 PMS2 MLXIP SUSD6 PCK2 KHSRP CALD1 PTPN14 ERBB2 EIF3F NOP53 RNPEPL1 FBXL17 DDX6 ATN1 MT-ND4 VPS51 ZNF462 SREBF2 TOP1 HLA-V DDC CAMK2N1
SELENBP1 OPRK1 MT-ND5 SGPL1 AARS1 COBL PIK3CD PAK4 PPP3CA BTD RPL13 CYB561A3 SMG7 UGT2B15 RPL23A TP53INP1 DENND1A STEAP2 PSAT1 HSPA5 PRRC2A RPL7A CHD3 PCGF2 ADRA2A
EEF2 SLC25A6 ABCA2 PRR12 PTPRF LRRN1 ATXN2L GOLPH3L RPS28 RPL3 EEF1A1 HNRNPD GRINA RAI1 NAP1L1 UBTF MT-ND2 GNAS OCLN DDIT4 PRRC2B RPL13A SMARCC2 TTYH3 RPS19
MT-CYB IRF2BPL SESN1 ZC3H4 CIRBP EPPK1 EGR1 CPNE3 MED16 ATIC MMP16 WDR6 TPP1 ASNS ATP1B1 CELSR2 PRAC1 UBP1 CCNI ARHGDIA NRP1 HNRNPA2B1 GNB1 TRIM28 PKNOX2
SEZ6L2 LRRC75A MYH10 SLC44A1 FOXO3 MXD4 ECH1 RPS15 RPL10 EIF4B TLE3 AC010970.2 MIDN TRPS1 NUMA1 PABPC1 HNRNPUL2-BSCL2 SLC35E2B NFAT5 KDM6B ACKR3 RPL4 RACK1 RPL28 MTCL2
MARCKSL1 RPLP0 PRKD1 SRRM2 FOXA1 BRD3 RPL18A SLC7A1 ACTG1 BAHCC1 RPS2 RPS3 HNRNPA3 LARP1 PIK3C2B EIF3C NPTXR PCBP2 GPI GATA2 HNRNPA1 NONO PIK3R2 PEG3 GRB10
HOXB13 MYO6 ZNF618 PPDPF SON ITPK1 UGT2B17 MID1IP1 PHGDH RPL29 CYTH3 UBQLN2 RPS3A ADM2 RNF187 NCOR2 IER2 NHSL3 AP2B1 ZPR1 ATP11A RPL15 ZNF703 TBC1D9B TXNIP
TMEM38B CSNK1D SOX4 ADGRL1 SF1 CLSTN1 RAB7A PIK3R1 USP22 CTBP1 RPS8 RPA1 STC2 RPS18 TNRC18 CPT1A PTPA RPLP1 ZFHX3 MT-ND1 TULP4 SLC30A4 ZNF512B EEF1A1P5 PRPF19
POLR2A SPATA20 NUP93 UTRN PRPF8 MBD3 EEF1A2 WASF2 PSD4 NIPSNAP3A ADCY1 ADNP NFIX MAP2K3 SNRNP200 PTPRS AR FUS NFIC EIF1 RPS9 ZKSCAN1 MORF4L1 EEF1G RPL5
GASK1B ZNF358 KHDRBS1 CBFA2T2 CTDNEP1 RPS6 FOLH1 RPL8 RPLP2 SKI CSMD1 HNRNPM TM7SF2 NETO1 RPSA CDK8 ADGRG6 MT-ATP6 AIDA RTN3 PLCB4 NPEPPS HCFC1 WIZ RPL36
